Set: Syringic-Acid
Species: Homo sapiens
Database: Enrichr library LINCS L1000 Chem Pert Consensus Sigs
Set type: genes differentially expressed after treatment with a drug or compound
Resource: https://maayanlab.cloud/sigcom-lincs/#/Download

Up-regulated or higher (247):
A1CF, ABCB6, ABLIM1, ACAT2, AFP, AHSG, AKAP1, AKR1B10, ALB, ALDH1A1, ALDH3A1, ALDH5A1, ALDH9A1, AMBP, APOA1, APOA2, APOB, APOC3, APOH, ARHGEF3, ARID1A, ARNT2, ASGR1, ASGR2, ASRGL1,
ATP6V0E2, ATP7B, ATXN1, ATXN7L3B, BACH2, C3, C4BPB, CCL20, CCNA2, CCNB1, CDC25B, CDC45, CDCA3, CEBPA, CELSR2, CENPF, CEP55, CES1, CFI, COL15A1, COL6A1, COL7A1, CPB2, CRKL, CRTC3,
CRYBG1, CSTA, CX3CL1, CXCL5, DHRS2, DLG5, DLK1, DMD, DNAJB1, DTX4, DUOX2, DUSP9, EHD3, ELOVL2, ELP1, ENC1, ERLIN1, ESPL1, ESYT1, EXOC7, F2, F5, FABP1, FAM111A, FARP1,
FASTKD5, FBXO21, FEN1, FGA, FGB, FGFR4, FGG, FHOD3, FNBP1, FTSJ3, GINS1, GLDC, GOLGA8A, GPC3, GPER1, GPX2, GREB1, GSDME, GTSE1, HGD, HHEX, HLF, HMGA2, HOXB6, HOXB7,
HPD, HSPA8, HSPH1, HYAL1, ICMT, IGFBP1, IGFBP2, IKZF1, IL17RB, IL1R1, IL32, IRS1, ITIH2, ITIH3, JAG1, KCNJ16, KIF18B, KIF20A, KMT2A, KRT13, KRT15, LCP1, LGR4, LGR5, LIG1,
LRP4, LYZ, MAOB, MAP3K4, MAP4K4, MARCKSL1, MATN2, MCM10, MDN1, MEIS1, MGA, MKI67, MMD, MMP12, MPZL2, MSANTD2, MSH6, MSLN, MTMR4, MUC16, MYBL2, MYH10, NACC2, NAV2, NAXD,
NBPF10, NCAM1, NCAPD2, NHERF1, NID1, NINL, NMT1, NUP210, NUP50, NUP62, ODAM, ORM1, OSBPL11, PAH, PAX8, PBX1, PEG10, PEG3, PHLDA1, PIK3CD, PIP4K2B, PLAC8, PLK1, PLLP, PLXNA1,
POLR1C, PPP2R1B, PRAME, PRKCA, PRPSAP1, PTDSS1, RAB15, RBP4, RDH11, RNASE2, ROBO1, RREB1, SAA4, SAC3D1, SCGB2A1, SCML1, SEPHS1, SERINC5, SERPINA1, SERPINA5, SERPINA7, SERPINC1, SERPIND1, SETD5, SF3B3,
SIRPA, SLC35E2B, SLC5A6, SMAD1, SMCO4, SOBP, SORD, SORL1, SPAG5, SPDL1, SPTAN1, ST3GAL6, ST6GAL1, STARD7, SUV39H1, TATDN2, TBL1X, TBX3, TF, TFDP1, TFF1, TMEM177, TMEM97, TMX4, TPX2,
TRAM2, TRIB2, TRIM29, TSPYL5, TTR, TUBB2A, TXLNA, UBE2E3, UBP1, UCP2, VCAN, VSNL1, VTN, WDR59, WNT5A, WT1, XBP1, ZBED1, ZNF185, ZNF232, ZNF318, ZNF512B

Down-regulated or lower (239):
CLIC4, ETNK1, PAWR, KLF9, BUD31, SELENOW, FSTL1, DDIT4, TSPAN13, BTG1, ERG, RPS5, DDA1, TBC1D15, LPL, MFAP2, MNAT1, RTN4, NNMT, TPSAB1, RABAC1, RCAN1, COL11A1, COX7B, TPM2,
TPSB2, TSPAN31, RIOK3, ITGBL1, LDHB, CRYAB, TSC22D3, IER2, GADD45A, ELN, GUCY1A1, UAP1, PRDX2, MGP, CD163, CDK17, AK1, SRC, ELL2, THBS1, JUNB, CPM, FABP4, CD9, TMEM59,
HBP1, WIPI1, MAP7, DUSP1, SLC25A14, ENPP2, ATP6V1G1, HMOX1, HPGDS, RRAGC, SFTPB, SLC4A4, IFITM2, STC2, SYT1, INSM1, HSPA13, GNG12, UGCG, RSAD2, CHMP1B, SH3BGR, DLX2, ADAMTS1, LIMA1,
GEM, ENPP4, SLC3A2, SCARB2, YIPF5, OSBPL1A, IGFBP3, CPA3, PTER, BSG, CXCL14, CTSS, TNNT1, VEGFA, PSMD10, SSR4, EGR1, JAM3, AP1S1, BPGM, SPAG9, REEP5, GATA6, SGPP1, POLR2J2,
IFI6, ACTB, ATF3, DSE, LTF, PRAF2, VCAM1, ACE2, FOSB, ZFP36, TIMP3, IRF7, ICAM1, NPR3, CHAC1, CCNG2, RTN2, AXL, EVI2A, TNFRSF12A, CHMP2A, LYPLA1, GADD45G, CD59, FOS,
EGR3, KLK6, RHOC, NR4A1, IFI27, GADD45B, TMEM140, ADIRF, ISG15, PPM1B, CLEC3B, PDLIM3, ASNS, EZR, ADGRF5, RBM3, CYB5A, COMP, GAS6, COG5, SIK1, PGGHG, MAP1LC3B, RAPGEF5, RNFT1,
DUSP5, RGS2, DDIT3, DUSP2, ATF4, BBX, CCNE2, FAR2, DNASE2, FABP5, CHMP5, PRR7, OLR1, RND3, DAB2, MAFF, TUFT1, LACTB2, RNASE1, COPE, RGS16, TXNIP, TMEM38B, FHL2, KDM3A,
PTPN13, SERPINE1, FRZB, MLF1, SGCB, COTL1, KLF10, RGS10, PLA2G4C, TMEM47, THBD, KCNE4, SERPINI1, VSIG4, SLC2A5, ALDH1A3, APOLD1, EFNB2, EIF4EBP1, IFITM1, HPGD, MTHFD2, CRK, SLIT2, ABCG1,
LXN, UPP1, TNFAIP6, IFT57, EIF1, DNAJC12, TPBG, RPL35, FST, ACP5, IFIT1, IFRD1, IFIT3, ELOB, TYROBP, AKAP8L, PROCR, FOXD1, C1QA, EMP1, KLF6, ATP8A1, DEPP1, RGS1, BTK,
NUPR1, CHIC2, C1QB, AQP3, INHBA, PPP1R15A, ZNF91, MGST3, IFI44L, CLPX, FIS1, CLDN4, STOM, COL4A2
